# SLC5A2

Organism: Homo sapiens
Source: Harmonizome dataset LINCS L1000 CMAP CRISPR Knockout Consensus Signatures
Set type: gene perturbation
Association: gene-gene associations by differential expression of gene A following perturbation of gene B
Measurement: gene expression by L1000 assay

solute carrier family 5 (sodium/glucose cotransporter), member 2. This gene encodes a member of the sodium glucose cotransporter family which are sodium-dependent glucose transport proteins. The encoded protein is the major cotransporter involved in glucose reabsorption in the kidney. Mutations in this gene are associated with renal glucosuria. Two transcript variants, one protein-coding and one not, have been found for this gene. [provided by RefSeq, Feb 2015] (NCBI Entrez Gene Database, 6524)

Increased expression (250):
SIRT3, XIC, NNMT, DLK1, RB1, ID1, NUSAP1, NTRK2, TMSB15A, MEF2C, SRGN, MAOB, BGN, EFNB2, TIMP1, STC2, GOLGA8A, NPY, PDGFC, SMYD3, PRKAR2B, IGFBP2, LRRC17, ARMCX2, RELB,
RGS4, FOLR1, ANPEP, PTN, CDKN2C, CTSZ, SCG5, ARHGAP29, TCF4, MYBPC1, FAM171A1, MT1E, ZEB1, TM4SF1, ARMCX6, SLC37A4, VPS72, BTBD3, RCBTB2, NECTIN3, AURKB, SLC38A1, P3H2, CDH2, MGP,
PCLO, ABAT, PKIA, NDUFS8, CKM, EVI2A, AMIGO2, TXNDC9, ENG, TCEAL9, ICAM2, MET, GOLM1, SAMSN1, ESM1, NEFH, ID3, VEGFC, GIMAP6, COL4A3, THYN1, PCOLCE, POLR2L, MXRA7, ZFPM2,
CX3CR1, NOVA1, MYL6B, IL13RA2, CHKB, SEMA3C, RIC8A, CPB1, DEAF1, GNG10, HOXC6, PCP4, BNIP3, CIT, IGFBP5, ACD, VCAM1, PRR16, CBS, DDR2, MYL1, MAGED1, COL6A3, NDP, LRP2,
HMGB3, NAV2, FBXL2, SFRP4, CHI3L1, NSL1, NDUFA5, CPNE1, ZW10, ZNF423, LDOC1, CEP55, TRAPPC4, LOX, KRT17, PPP1R13B, MMP7, TNNI2, OXA1L, RWDD2B, ITGBL1, FST, FOCAD, ADCY1, ABCC4,
MCUR1, DHCR24, MICAL2, COL6A1, TLR4, SC5D, TOMM34, BEX3, ACAT2, ING3, ATP8B1, FBN2, CD33, ADK, NIPSNAP2, BST2, BASP1, GSTM3, DPYSL2, SLC25A14, PSRC1, PPT1, HLA-DQA1, ENC1, ENO3,
ABCC3, GFAP, LMO3, CSF2RB, ARHGDIB, EIF4G3, TMEM106C, ADI1, ELN, ATP9A, LGALS1, PRMT3, LAPTM4B, SMARCA1, LAMP5, CYBRD1, COLEC12, CCN2, HAVCR1, SNAP25, GNG11, PRKCA, PNMA2, DPYD, CDC20,
CXCL13, RFTN1, MYBL1, CRMP1, EHD2, COMP, MRPL58, NID2, PMPCA, PGGHG, NRGN, PDGFRA, PENK, SGSM2, TWIST1, CEP15, ALOX5, AMOTL2, IFT57, SLC35E2B, GRIA2, GPX4, MAF, ZNF22, APH1A,
SIX1, MAST2, F2R, GPX1, HERC2, MAPKBP1, UCHL1, RTN3, VTCN1, CDH11, CHMP6, PFKM, GIMAP4, SEC11A, STAB1, ARMCX1, DAB2, THBS4, CTNS, NSD2, ENTREP1, COL1A2, LOC283683, CLNS1A, RERE,
RYR1, PSMD13, DOCK1, SMARCA4, UBE2D1, COL5A1, ARHGAP22, HGSNAT, PFN2, POGLUT2, TGFB1, DOK5, DCX, IRX5, ADSL, WDR19, NMU, EFHC2, GATA2, TAF10, TBL1X, RBMS3, FSTL1, ZWINT, EPHA4

Decreased expression (250):
RPS4Y1, S100A9, AQP3, S100A8, ATF3, TFRC, XPO7, STK10, IFI27, PDZK1IP1, ADH1B, EPCAM, HSPA2, GREM1, RAB25, CSTA, GALNT3, CD99, FXYD3, LXN, KLF6, DUSP5, S100A7, TLCD3A, TUBB2A,
CDH1, TGFBR3, SLC4A1, AHSP, ESRP1, TCN1, CXADR, KLK11, S100A12, KDM5D, F12, TICAM1, S100A14, AK4, CXCL8, CST6, SH3YL1, LCN2, S100P, ABHD4, FGF13, TSPAN13, CDKN1A, SELENBP1, LY6D,
AMMECR1, ALDH3A1, GPX2, SERINC5, CEACAM6, GALNT12, ADM, CEACAM5, CA2, CALML5, MPO, S100A10, PSAP, TOX3, SLC27A2, ITM2C, SERPINB4, GYPC, CNTN1, PERP, ACKR3, CHRDL1, SAT1, ISG20, GCH1,
EIF1AY, MMP10, CAMK2N1, FKBP11, ZMYM2, KLK10, KLF4, RAB11FIP1, MYRF, PPP1R15A, AHNAK2, IRF6, KRT13, LITAF, MUC4, DDX3Y, ITGA6, GRB7, CXCL12, FZD5, TXN, SERPINF1, ARG1, DDX11, AHNAK,
TFAP2C, DEFB1, ABCG2, ALAS2, SERPINB3, YBX3, CLDN7, CFD, TGIF1, PROM1, SLC1A1, PSCA, GPR87, ALDH1A3, CTSH, KRT8, KRT19, C1S, SDC1, BTG1, TFF1, PCSK5, CYP24A1, SELL, SORL1,
SCEL, EHF, IER5, MKNK2, INAVA, RHCG, DENND1B, COL21A1, SAP18, TNFAIP3, LAD1, MREG, HBD, EIF2S3, SPON2, TMPRSS4, LCK, ARHGEF3, CLCA4, PRF1, COL15A1, TOB1, SCGB1A1, MMP12, HOPX,
SERPINB1, STOM, PARP4, CALB1, RBMS1, RAB17, TTC9, DIO1, CARMIL1, PTPRZ1, LRP4, TMBIM6, ERAP2, FCN1, POLR1D, DUSP10, MBL2, BLVRB, MPHOSPH8, CD36, B4GALT4, KRT6A, DAAM1, JARID2, SOX4,
SCNN1A, IL1RN, HOMER1, GPRC5A, RREB1, INSM1, TCIM, PIPOX, PHLDA2, LYST, KBTBD11, BPHL, MUC5B, LASP1, AKR1B10, MAN1A1, SERPINB5, GPM6B, KLK6, SATB2, TRIM16, TRAF3IP2, EPPK1, GNPTAB, ARF6,
IL6, SLC12A1, TNFRSF10B, TCTA, CYB5A, TYRP1, RIPK2, GDF15, CALML3, GPC4, ADA, RNH1, ABHD5, PHLDA1, LPP, CLDN8, JUN, TRIB2, CCR7, SIK1, NR1H2, COBL, HSD11B2, GADD45A, LYPD3,
ACTG2, EEIG1, PLCL2, PITX1, CXCL5, ALDOB, ARPP19, TGM2, MYO1B, LRRFIP1, ZMAT3, ANXA2P2, KDM5B, PLN, SLC38A2, ATP1A1, LOC105375355, ZFP36, TGFBI, CCL5, SELENOP, ADAMTSL3, FMO3, ID2, SPRR1B

Link: https://ncbi.nlm.nih.gov/gene/6524
